Set: NFKBIA
Species: Homo sapiens
Database: Harmonizome dataset LINCS L1000 CMAP CRISPR Knockout Consensus Signatures
Description: nuclear factor of kappa light polypeptide gene enhancer in B-cells inhibitor, alpha. This gene encodes a member of the NF-kappa-B inhibitor family, which contain multiple ankrin repeat domains. The encoded protein interacts with REL dimers to inhibit NF-kappa-B/REL complexes which are involved in inflammatory responses. The encoded protein moves between the cytoplasm and the nucleus via a nuclear localization signal and CRM1-mediated nuclear export. Mutations in this gene have been found in ectodermal dysplasia anhidrotic with T-cell immunodeficiency autosomal dominant disease. [provided by RefSeq, Aug 2011] (NCBI Entrez Gene Database, 4792)
Link: https://ncbi.nlm.nih.gov/gene/4792
Set type: gene perturbation
Association: gene-gene associations by differential expression of gene A following perturbation of gene B
Measurement: gene expression by L1000 assay

Increased expression (249):
GAPDH, EMP3, RPS4Y1, TPSAB1, NUSAP1, CXCL10, IFI6, ASNS, CA12, PTN, FKBP11, RELB, TGFBI, LEF1, IL32, CXCL11, HPGD, CXCL13, SOCS1, AXL, LGALS1, CAPN2, XAF1, CXCR4, EIF1AY,
PMP22, CPA3, GJA1, IFI44L, KDM5D, TSKU, NUPR1, OAS1, REXO2, PDGFD, UGDH, KLHDC10, TIMP1, CASP10, SFN, SNAI2, MID1, RSAD2, ACOT9, CP, COMP, FSTL1, GNA11, AMIGO2, CDC20,
COL5A1, SRC, MLPH, PLA2G7, NKX3-1, OAS2, NELL2, C1QA, ANP32E, CDKN2A, NID2, IFI35, PLD3, IDO1, C1QB, FNDC3B, SLC39A8, MKNK1, SSX1, CCR5, CXCL9, IFI44, FAM30A, RTP4, DESI1,
SKIC2, DSE, GAS6, TBX3, WT1, KCTD5, TCEAL9, MAGEA3, MAEA, RRS1, ELP1, KLK2, PRSS21, FAM117A, SMURF1, HERC5, ASS1, DHX15, ABCC3, KANK1, OAS3, ATP1B1, GBP1, PEG10, DUSP6,
IFIT1, PLAAT3, TMEM158, APOL6, AGR2, SPATS2L, CCR2, EXT1, COL4A5, SERPINH1, SFTPA2, TCF4, CAMKK2, TYMS, GOLPH3L, HAUS3, UCHL1, GPATCH8, FZD2, JCHAIN, TLE1, TRRAP, OASL, CD320, RHOBTB3,
HERC6, SERPINF1, CNN3, PTP4A2, MYBL1, ARHGEF18, PARP12, KLK3, FN1, TIMM22, SNHG14, ADARB1, CITED1, TUBB6, SLC20A1, PCLAF, ANGEL2, MRPS30, CDC42EP3, DDX60, TGM2, MRPL12, PRAME, COL16A1, PTTG1,
EFR3A, MS4A6A, ACSL5, MXRA7, DNM1, PTGES2, AP5M1, CDK19, GZMA, ME3, TRIP6, CHST12, TGFB1I1, MGAT2, TSPAN4, PIGR, TM4SF1, CFTR, SMAD7, HMGN4, BIRC2, CCDC86, ASPN, RRAGA, LUC7L3,
PRC1, FNDC3A, CLGN, SERPINE2, SPRED2, NPY, KRT14, COG5, CPSF4, NME3, MAGED1, USP18, COCH, AIM2, AKAP9, DMTF1, ADRB2, FST, PRDX4, TNS3, CD163, TLK2, PNISR, EFHD2, RSF1,
ZNF146, ACTC1, SEPTIN11, ELOVL5, SLC46A3, CANT1, AKT1, RIGI, KANK2, CHPT1, FAM193A, MAP7, MX1, LRRC15, UBE3C, IGFBP1, MUC5B, FOSL1, GOLIM4, GCLM, FKBP9, TNFRSF17, MET, TIMM17A, UBE2M,
VAMP4, DNM1L, MEAF6, B4GALT3, KCNN4, XYLT1, TMSB15A, ADORA2B, IGF2R, HSD17B11, TSPO, LMNB2, PTP4A3, GLA, VCAM1, SUGP2, F13A1, TRAF3, PRF1, ACSL4, DUSP14, CCR1, IFIH1, DNMT1

Decreased expression (250):
ASCL1, ANXA3, CDH1, FXYD3, CXCL12, S100P, CPE, ADIRF, PLLP, ADAT1, MAL, THBD, DEFB1, FABP4, C7, EXOC5, RFC5, PCSK1N, SFRP1, CRABP1, FHL1, HSPD1, NFKBIA, RASSF2, SPRR3,
RAB11FIP1, MT1F, ARNT2, STOM, NLGN4X, ACKR3, CD74, RHOB, KRT13, CALCRL, GPC3, ID1, ADAM10, RAB25, HSPB8, ID2, RETREG1, ATF3, PELI1, TFPI, IARS2, AK4, ADGRG6, DAXX, COTL1,
FZD6, BLNK, ETFB, CDCA4, IGF2BP3, CRYAB, RGS1, CALCA, PLP1, MARCKS, TREM1, MUC5AC, TFDP1, TGFBR2, EEF1A2, PAH, OPHN1, BEX1, GRAMD1C, PADI2, PCSK1, EML1, GNA13, NUDT21, H1-0,
DUSP1, HSBP1, ITGB3, DHRS2, UGT2B28, ELF1, NR2F2, UMOD, SLC12A1, ZFP36L1, RIPK4, IDI1, ERAP2, COX4I1, CDC42, EPHX1, BCL6, AOX1, OSBPL11, TACSTD2, SLC5A6, SKAP2, RAB23, TOB1, CYRIA,
IDH2, NOLC1, ALCAM, GLUD2, PDE4B, SCAMP1, CHRDL1, PLN, SLC2A5, GSTZ1, L1CAM, PROM1, UBQLN2, DHCR24, PITPNC1, CRISP3, NFASC, CHEK1, PPIF, SH3YL1, TCEAL2, EPCAM, TMEM47, TFAP2C, RAD54B,
GRB7, MYL9, BCAS1, GSTA1, VTN, MGAM, CSRP1, SELL, HLA-DRB1, BCL2A1, SPINT1, SYBU, PTGER4, PLEKHM1, TSPAN13, CAST, ESRP1, BAALC, CCL14, KLK8, NQO1, RDX, CRABP2, TBXA2R, APOA2,
PALMD, TGFA, AZIN1, TARBP1, CD40, MT1HL1, MT1H, VAMP8, ZNF423, RIPK2, APOLD1, SIRPA, MFAP5, FRY, KRT19, MRS2, SYK, ARG2, NHERF1, ZMAT3, ACAA1, HPD, SHMT1, MT1E, MS4A3,
SPINT2, PTPRN2, IL6ST, C14orf132, CD44, TAF9B, PRNP, LCP1, CDH3, ZNF467, ALDOB, PMP2, SELENOW, DERA, ADH1B, ERBB4, PRUNE2, ST14, ANK2, MECOM, GATD3, PSMA7, LRRFIP1, LIN28A, FAIM,
CHIT1, CYP2E1, CYP4B1, APOB, ID3, GPR137B, SORBS1, PSAP, KITLG, AHR, NUDT9, RPS6KA2, ACTR2, ABLIM1, SET, ANPEP, CELSR2, CA2, PDK4, TXNIP, SLC2A3, CDH16, PEBP1, GNS, CD200,
HBB, ETNPPL, APOA1, ALB, SCNN1A, CRELD2, COBLL1, AFP, ERLIN2, ALDH6A1, RELN, GEM, SPR, MPO, GABPA, SLC35A5, ACD, MSLN, SOX17, INSR, MYBL2, CALB1, MT1M, EMP2, TOX
